Organism: Homo sapiens
Source: Enrichr library RNAseq Automatic GEO Signatures Human
Set type: genes differentially expressed between conditions of a GEO RNA-seq study

Up-regulated or higher (250):
STXBP4, MGAT4B, USP12, SEPHS1, COL6A1, SLC67A1, RAB37, EDEM3, BTBD7, SNN, BMPR2, FGF5, NGEF, MILR1, CACNA2D1, PLOD2, INPP4A, WNT7B, INF2, ITM2C, CAT, PLSCR4, LBR, VPS54, CD82,
SEPTIN10, PTTG1IP, SERPINB9, KLHL4, ULK1, AAR2, ZNF254, GPSM1, PHF2, RNPEPL1, HOMER3, CHMP4B, COL13A1, REST, SRGN, ITPR1, RDX, SNRPG, LAMP2, LRP1, UBE2A, DUSP22, LTBP2, ADAMTSL1, ANKIB1,
LYSMD3, GNA13, SPOPL, SHC1, NEK7, SAMHD1, UHMK1, IGFBP4, ABLIM3, PDP1, AKT1, CALHM3, GOLM2, C5orf24, GPR17, PEF1, KCTD20, IQGAP1, KLF6, DCAF6, RFC5, OCIAD2, AKAP11, ARL6IP5, MMP11,
DPY19L4, RIMBP3, FRAT2, SETD7, LRRC8A, ZNF708, LPGAT1, CACYBPP2, TCEAL1, MFHAS1, TP53I3, MAGI1, COL6A2, MIS18A, GOLIM4, PTGES, CLIC4, S100A6, LXN, CREBRF, S100A4, SLC25A46, RAB27B, MEX3C, UBE2Q2,
DDR1, CLDN7, PHLDA3, FLCN, EFR3A, MAVS, VEGFA, ABI3BP, ARL6IP6, ADRA1B, SMAD5, FTH1, SMCHD1, SQSTM1, EHBP1L1, RP11-382A20.3, ECE1, HSPB1, SEL1L3, LATS1, SCARF1, SGCE, L1CAM, SEMA4B, RRAS,
HPCAL1, TBCEL, MCAM, CTHRC1, EPB41L1, PTK6, SOD3, KIDINS220, PLXND1, ELK4, GPR39, PEG10, NHERF2, LCTL, ITGB4, DCPH1, KLHL5, RHBDF2, EOGT, C5orf15, KCTD3, PAWR, ADAM8, SEC22C, PLS3,
IL6ST, TMEM65, ABHD12, C1orf116, DSC2, FNDC3A, AGO4, RNF130, ADGRG1, NPC1, TFAP2C, RBPJ, RHBDF1, FADS2, TSPAN6, DRAM1, LSM14A, LHFPL6, CLCF1, ARMC1, MGST3, C3AR1, GSN, MSH5-SAPCD1, IRS2,
CAV2, HMGCS1, PCGF3, IL10RB, ZDHHC20, TMEM64, BMAL2, CRAT, ITGB2, SPRING1, SDCBP, CALHM2, JOSD1, PTPRE, CEP19, XDH, CERK, RAET1G, MMP14, TEAD1, BRMS1L, TMEM59, PUM2, SLC16A13, ZNF680,
FXR1, STEAP3, RAB43, TVP23B, LGALS3BP, TSEN2, CREB1, KIF3A, ACLY, PRKCH, TRIM16, BMP8B, PIP4P2, CLIP1, DUSP4, RIOK3, EEIG2, ITGAV, TRIM8, CEP170, AHNAK2, BTN2A1, UGT8, GHITM, TPST1,
STS, NCKAP1, AP1S2, VXN, ZNF792, MICAL2, CMKLR2, SBNO1, SNX16, DDAH2, MOB3A, S100A3, SLCO4A1, ATG16L1, TOX2, TXNRD1, TMEM87B, ZDHHC7, PLEKHA1, HOXB3, YWHAZ, WDR26, KLF3, PRDM8, FADS1

Down-regulated or lower (250):
DHX35 POP1 UQCC1 LOXL3 PSMD5 MPC1 TMEM120B RANBP6 INTS2 GEMIN7 RRP1 NAA15 SRFBP1 TBC1D30 PITPNB BDH1 SLC25A32 CAPN15 DFFA PAIP2B LARS2 ABCF3 BYSL SUV39H2 DENND1A
GALNT14 CTPS1 KIF20B PGGT1B NAA16 MARS2 CCNF SPDL1 PRPF19 ISOC1 PIF1 SMPD4 PDCD11 NALF2 MYBBP1A POGLUT1 TMX2 SCAMP5 NDUFAF4 AZIN1 NSUN2 TRIT1 MRM3 ECSIT TNPO2
CLPB TYW2 PUM3 REXO1 LSG1 NOM1 MRPS5 ESM1 ERAL1 PRPS1 IPO4 ZNF202 SNRPEP2 H2AX DDAH1 TIMM50 EOLA2 DGCR5 TMCO6 IGF2BP2 TIGD7 RPUSD4 TMEM126B AKAP1 RFC3
MRPL50 SFXN1 GTF2E1 SRXN1 TRMT1 FH UQCRC2 RMND1 PHACTR1 RAPGEF5 GAREM1 TCHP SMIM3 TNFRSF21 CHCHD4 SLC25A12 SENP1 MRPS12 GPI AADACP1 ONECUT2 RP1-186E20.1 MCCC2 CTU2 ODC1
RUMY1 PDHX NOL6 ZNF3 DUSP8P5 DDX11 NADK TBC1D20 MAT2A XPO5 SCO1 CSTF1 TMEM198 TIMM8A POLR3G CMIP PFKM FAM32A FAM124A TSEN54 ERLIN1 GDAP1 PRR16 ERI1 DDX23
MRPL4 SDHD FIGN RPRD1B EFCAB14 RABEP1 UPF3B CCNH CARM1 VDAC2 NDUFB5 OXNAD1 ATP5MC1 SLK TMEM164 TAF1D MRPS25 ZNF519 SYNCRIP KLHL18 MRRF IPO5 AFG3L2 KITLG CSNK1E
DDX10 NUDT4 SDHB TCOF1 ECE2 SEMA3E NOP9 NFXL1 TUBE1 PTGR3 METAP1 KANSL2 ZNF768 NLE1 CRKL RBBP9 GCAT USPL1 RP11-146B14.1 CELF1 NCBP2AS2 UTP23 CCNJ DNAJA3 MPV17L2
BSN SLC19A3 PES1 CCN2 METTL2A FABP5 MRPS9 RP11-22B23.1 NAT10 PRPF38B CDCA7 MAPK14 PHF14 GFM1 CDK5R1 SAMD12 NUP133 RASGRP1 RCL1 FANCE DNAJC11 AP5B1 TAF1A CDK5RAP1 EXOSC9
TIMM17A MCM3 AK2 ADAMTS6 G3BP1 ZDHHC23 GRWD1 RPL35 SPNS2 MYCL PTCD3 FANCA POLR1B PNP HSP90AB1 ATP1A3 RNF126 DBNDD2 HNRNPAB RGS16 PHLDB2 EXOSC6 SH3BGRL2 ESRRA GMPR
GOSR2 TTLL4 LAS1L RUMY3 CCNB1IP1 NOP2 TP53BP2 EID2 LSM14B TNFAIP1 SYP MTERF3 RAB3C RRS1 RPS6KB1 UBE2D4 MAPK1 TEAD4 RBM28 NOLC1 SYBU ADAT2 CHCHD10 TRAP1 TAF5L

Gene set: Err Alpha Orphan Nuclear GSE49110 1
Study: GSE49110
